Gene list: BB-47-YI31_10uM
Species: Homo sapiens
Database: Harmonizome dataset NIBR DRUG-seq U2OS MoA Box Gene Expression Profiles
Description: Dose=10uM, Dapt, Antiamyloidogenic Agents;Notch Signaling Inhibitors;gamma-Secretase Inhibitors targeting PSEN1, PSEN2, APH1A, PSENEN, APH1B (Novartis, 5311272)
Link: https://pubchem.ncbi.nlm.nih.gov/compound/5311272
Set type: drug perturbation
Association: gene-drug perturbation associations by differential expression of gene following drug perturbation
Measurement: gene expression by RNA-seq

Increased expression (11):
- TMSB10 (thymosin beta 10)
- RPS14 (ribosomal protein S14)
- MT1E (metallothionein 1E)
- RPLP1 (ribosomal protein lateral stalk subunit P1)
- DDIT4 (DNA damage inducible transcript 4)
- RPL31 (ribosomal protein L31)
- RPS13 (ribosomal protein S13)
- RPLP2 (ribosomal protein lateral stalk subunit P2)
- RPS21 (ribosomal protein S21)
- RPL13A (ribosomal protein L13a)
- C19orf33 (chromosome 19 open reading frame 33)

Decreased expression (5):
- PMEPA1 (prostate transmembrane protein, androgen induced 1)
- SYVN1 (synoviolin 1)
- CLPTM1L (CLPTM1 like)
- TGM2 (transglutaminase 2)
- KRT17 (keratin 17)
